Gene set: Day-Night Rhythm Retinal Pigment GSE137005 1
Species: Mus musculus
Database: Enrichr library RNAseq Automatic GEO Signatures Mouse
Study: GSE137005
Set type: genes differentially expressed between conditions of a GEO RNA-seq study

Up-regulated or higher (250):
Oc90, Mto1, Zfp799, Pnma8a, Inka2, Calml4, Zng1, Arhgap29, Fam222b, Diras1, Tcaim, Wdr37, Tmem130, Btg3, Grik1, Tpgs2, Gm13889, Cdh20, 9930012K11Rik, Tent5c, Cntnap1, Adhfe1, Abcd4, Atp5mc2, 5330438D12Rik,
Ccnh, Ptprn2, Cpne5, Armc1, Rph3a, Cox16, Rnf121, Camk2a, Cdh2, Thyn1, Grin3b, Slc6a12, Trim66, Calb2, Iqcb1, Bckdhb, Srf, AK010878, GM20499, Gm4841, Atxn2, Vipr2, Castor2, Tmx1, Cdh8,
BC021891, Cort, Gm10233, Srebf1, Acvr2b, Thoc1, Pfkp, Hebp1, Zfyve9, Slc11a1, Gpr158, Tmem126b, Polr1f, Fsd1l, Ddx25, Fto, Mus81, Fmn1, Zkscan2, Wdr44, Gm38393, Rnf157, Adcy1, Srgap3, Gm15443,
Cyria, Gm9299, Yipf6, Dmxl2, Tbc1d22b, Hspb3, Ss18l1, Pknox1, Tlr13, Lypd6, Mcoln1, Tet1, Rdh13, Ch25h, Clmb, Mamdc4, Rcbtb1, Gm18290, Dnajc10, Abcg3, Ggnbp1, Stag1, Phf21a, Cilp, Sfmbt2,
Tmlhe, Pkig, Wdr5b, Ifit2, Zfp14, Naga, Prox1, Fyco1, Rprd1b, Eya4, Asic1, Entrep3, Ptpro, Ppid, Ipp, Map4k3, Tro, Gm20482, Rd3l, Mzt1, Plpp7, Tspan5, Nadk2, Nol4, Rap1gap2,
Lpgat1, Orc4, Edn1, Mrpl22, Prelid3a, 4921536K21Rik, Pde3b, Gm13611, Zbed6, Apoo-ps, Dcun1d4, Oxld1, Adamts15, Gm5345, Dnaaf10, Stox2, Ankrd33b, Syngr3, Cds2, Slc25a25, Snx32, Immp1l, St3gal5, Slc29a4, Syt1,
5830417I10Rik, Camk4, Abcf2, Cartpt, Ciao2b, Dscaml1, Fgf11, Pcdhb3, Gsto2, Crtc2, Ncdn, Ptx3, Rims1, Alg11, Cox19, Nol4l, Cdc50a, Tusc2, Rrp1b, Minpp1, Zfp433, Celf3, Gm6483, Rtl6, Trmt2b,
B4galnt4, Lactb2, Yrdc, Irx4, Wdr90, Slc25a29, Rbm4b, Zfyve19, Rad51c, Cstpp1, Rbsn, Zfp770, Clcn4, Zfp644, Slc25a44, Rwdd4a, Prrt4, Mmaa, Spr-ps1, Gm45234, Vti1a, Lrp8, Timmdc1, Itsn1, Myt1l,
Commd5, NAT6, Iglon5, Fbxl16, Agap1, Dipk1a, Pgam5, Praf2, Xiap, Dnm1l, Prune2, Ybx2, Lsamp, Psmg1, Mettl2, Acss2, Mapre2, Prkce, Riiad1, Wdsub1, Cacna1e, Enox1, Kcnh7, Tcaf1, Cul5,
Fam234b, Nefh, Arhgap35, Emc4, Lyrm7, Thbs3, Dhrs13, Ssbp2, Ncald, Orai1, Mast2, Pcdh17, Pgap6, Zfp341, Pwwp2a, Dzip3, Terf2ip, Lactbl1, Otx2, Pex11b, Slc9a7, Gm5113, Ttc19, RP23-354L15.1, Tut1

Down-regulated or lower (250):
A930004D18Rik, Ablim3, Acin1, Adam28, Adam8, Adgrg1, Adgrg2, Adra1b, Aebp2, Ahcy, Aldh1b1, Alox15, Alox5ap, Anxa11, Anxa3, Aopep, Ap3b1, Apaf1, Por, Arhgdib, Arhgef5, Arhgef7, Arrdc3, Asb6, Atp8b1,
AU019823, B3gnt3, Batf3, Bbc3, Bcam, Btbd3, C1s1, C2cd4d, Ca13, Capn2, Casp4, Cbr2, Cbx2, Cbx6, Cc2d1a, Cc2d1b, Ccdc51, Ccdc71, Ccl11, Ccl6, Cd24a, Cdc42bpg, Cdh26, Cfp, Chmp3,
Cib1, Clec10a, Cmas, Cnn1, Cpne8, Crb3, Csrp2, Dclk3, Dcun1d3, Ddx55, Dedd2, Dguok, Dnajc7, Eps15l1, Erh, Etl4, Fam3d, Fam89a, Fbxl18, Fdxacb1, Fiz1, Folr2, Foxc1, Foxq1, Frmpd3,
Fxyd3, Galnt12, Gimap4, Gk5, Gm10052, Gm10075, Gm10193, Gm12503, Gm13597, Gm45140, Gm45208, Gmfg, Hbp1, Hes1, Hgh1, Hic2, Hmox1, Hps1, Hycc1, Icam1, Ier2, Ifitm2, Ifngr2, Il17rc, Kctd14,
Krt19, Lama5, Lemd1, Lmntd2, Lrp10, Lsmem1, Ltc4s, Mad2l1bp, Mafk, Malt1, Mapk13, Mapkapk2, Mbd1, Mboat1, Mcm2, Med26, Mgat4a, Midn, Mill2, Mindy1, Mllt3, Morn1, Mov10, Mrpl52, Mta3,
Muc1, Myl6, Myo1d, Nagk, Narf, Ncf4, Ncstn, Neil2, Neurl1b, Nhsl2, Nipal2, Nkap, Nod1, Npm3, Nrtn, Nudt2, Ocm, Ostf1, Otud5, P3h2, Padi1, Pced1b, Peli1, Pf4, Pigu,
Pigw, Plcd1, Plk4, Pnp, Polr2h, Ppp2ca, Prmt2ip, Psma5, Psma6, Ptgs1, Qsox1, Rabep2, Rac2, Rad50, Rars1, Rasal1, Rassf3, Rhbdf1, Ric8a, Riok3, Rnasel, Rnf149, Rnh1, Rp9, Rpia,
Rpl29, Rpl30-ps10, Rpn1, Rps25, Rps27, S100a7a, Sars1, Sat1, Saxo2, Scamp2, Scnn1a, Sema4b, Sh3rf1, Sin3b, Slc16a11, Slc22a23, Slc25a45, Slc30a7, Slc31a2, Slc37a1, Slc39a4, Slc43a3, Slc49a3, Slc8b1, Smad1,
Smad2, Sowahb, Spry1, Srp68, Ssbp3, Ssh3, Stom, Stra6l, Syt16, Tbc1d10a, Thnsl2, Tm7sf2, Tmbim1, Tmed3, Tmem176a, Tmem176b, Tnfsf13, Tnk1, Tomm22, Top3b, Tpm4, Traf7, Trib1, Trim26, Trpv6,
Tsacc, Tslp, Ttk, Tusc1, Txnip, Tysnd1, U2af2, Ubn1, Ubxn6, Usp43, Vmn1r-ps128, Vstm5, Xndc1, Rad51, Zbtb2, Zc3hav1l, Zfp608, Zfp628, Zfp692, Zfp710, Zfp821, Zfp94, Zgrf1, Zmynd12, Zswim4
